Gene list: CPC006 VCAP 6H-bi 2536-10.0
Species: Homo sapiens
Database: Enrichr library LINCS L1000 Chem Pert
Set type: genes differentially expressed after treatment with a drug or compound
Resource: https://clue.io/

Up-regulated or higher (286):
AAK1, AASS, ABCC6, ABCC8, ABI2, ABI3BP, ACAA2, ACAN, ACKR4, ADAM11, ADAM17, AGGF1, AHCYL2, AKR1C2, AKR7A2, ALAD, ALOX5AP, AMDHD2, ANGEL2, ANK1, ANKRA2, ANKRD36BP2, AOX1, APLNR, APMAP,
APOC4, APOE, APOF, APPBP2, AQP1, ARF3, ARHGAP11A, ARHGAP28, ARHGAP33, ARHGAP35, ARID1A, ARPP19, ASGR2, ASH1L, ATAD2, ATP2B2, ATP8B4, ATXN2L, AURKA, AURKB, AVL9, B3GALT4, BAP1, BAX, BCL7C,
BEST2, BHMT2, BRCA2, BTF3, BTF3P11, C11orf71, C1orf116, C1QA, C1QB, C2CD2L, C6orf62, CA12, CACNA1D, CACNB2, CACNG5, CADM4, CALCRL, CALD1, CALU, CAMK2B, CAPN10, CAPN9, CCDC59, CCKBR, CCND2,
CCR9, CD163, CD27, CD4, CD44, CDC14B, CDC16, CDC40, CDC42BPA, CEP104, CEP68, CFH, CHMP1B, CHMP6, CHRDL1, CIZ1, CLCN7, CLEC16A, CLTA, CLU, COIL, COL11A2, COL18A1, COL1A1, COL4A3,
COPS7B, COPZ1, COPZ2, CPNE6, CREBBP, CRH, CRIM1, CRISP1, CSF2RA, CTBP1, CUL4A, CWH43, DCLK1, DDX28, DDX52, DENND5B, DHRS12, DKC1, DLGAP4, DMTN, DNAH6, DNAJC1, DNAJC9, DPM2, DPM3,
DST, DUSP5, DYRK2, DYSF, EEA1, EGFR, EI24, EIF1AY, EIF2B3, EIF2D, EIF4EBP2, ELF5, EN1, ENPP1, ENSA, EP400, EPOR, EPS8L1, ETV2, EZH1, FAH, FAM149B1, FBL, FBXL12, FCGR2C,
FERMT2, FGFR1, FOXC2, GABRG2, GCFC2, GCLC, GGA2, GHR, GJB3, GNA11, GNAI3, GNAQ, GOLGA1, GOLGB1, GSC2, GSTM1, GTF3C5, GYPA, GZMH, H2BC4, HES1, HIGD1B, HIGD2A, HLA-DMA, HLA-DRA,
HMOX2, HNF4G, HOMER2, HSPH1, HTR5A, IGFBP1, IGFBP2, IL17RC, IL22RA1, INKA2, INPP5D, ISYNA1, ITCH, ITGA2B, ITIH4, ITPR1, JAM2, JMJD7, KIF15, LAMA1, LAMA3, LAP3, LDHA, LHCGR, LHFPL6,
LINC01565, MAB21L1, MAP3K4, MIA2, MRM1, MSX1, MYNN, NABP1, NAXD, NEU2, NFIB, NFKBIA, NOTCH1, NOX4, NPEPL1, NPHP4, NPM1, NQO2, NR0B1, NR0B2, ODR4, P4HA2, P4HTM, PAGR1, PATJ,
PDIA6, PHGDH, PKLR, PLPBP, PLXDC1, PMM2, PNMA2, PNP, PRCP, PRDM16, PRDX3, PRKCQ, PROM1, PRSS53, PRX, PTPN21, RAB3GAP2, RAD50, RASA1, RASL12, REEP4, RPA1, RREB1, RSU1, SLC17A7,
SLC19A4P, SMC1A, SMYD3, SORBS3, SOX11, SPAG7, SQSTM1, STUM, STX1A, SYNRG, SZRD1, TADA3, TAF1A, TAF4, TAX1BP1, TBC1D1, TBC1D9B, TCP11L1, TEDC2, TGFB2, THEMIS2, TLCD3A, TMEM230, USP1, VWA7,
WASHC3, XK, ZNF512B, ZNF586, ZNF783, ZNF79, ZNF83, ZNF862, ZNF91, ZNHIT2, ZNHIT6

Down-regulated or lower (174):
BNC2, GCAT, CAPN2, NIPSNAP2, ACOT7, ELK4, BCR, CALM1, CAD, KCNJ13, AKR1C1, ILRUN, EEF1G, ABHD2, HNRNPH2, PDE4DIP, ATOX1, GABRQ, CLEC4M, MACF1, MACIR, FERMT2, STXBP1, EIF3M, EDA,
PROS1, CDC34, CROCC, HES1, ASAH1, EIF4A1, MYL9, GATA3, BLK, ELAVL2, SEC61A2, COMMD9, CCDC15, CCDC33, ACSL5, NPR2, TMEM165, HBB, TRAPPC6A, DCP1A, TMEM242, PLEKHH3, GDI2, AMMECR1, COPB2,
NR5A2, ASF1B, CLIC3, CHD3, RFX5, CNDP2, FOXG1, ASB4, ARMH3, C10orf88, DYRK1B, ALDH6A1, CALU, EPRS1, TG, USP14, MVB12B, CRYZ, STC1, ZNF451, AMIGO2, SMNDC1, CAPZB, AZI2, CDKN2D,
DOCK9, DHRS2, BCKDK, PAFAH1B1, ASMT, SNTB2, AP3D1, JMJD6, APOBEC3G, CDV3, EIF5A, CTNND1, MTCL1, ARAP2, KARS1, AKT1, B3GALT1, FABP7, HRH3, NUP210, JADE2, GRK2, CD74, BCLAF1, ARHGAP33,
ALDOA, CENPM, ALDH3B1, G6PC2, FANCI, FBN1, SPATA6, MAP1LC3B, ADRA1A, BGN, ACSBG1, ZNF473, GPR161, BCL10, ABHD4, LINC00339, AIF1, FBXO11, DSP, GRM4, KCNJ14, TIMM9, GPR65, CBX8, HNRNPH3,
ADCY2, EXTL3, CCNH, ZMYM2, VPS72, TMEM94, AKT3, CLEC7A, CASP3, CLK4, RBM6, AUH, AURKA, AHNAK, BAZ2A, CHRNA4, APBB2, PRR15L, DMAC2L, MOG, ACTN4, DPP6, CBS, ACHE, ERAP2,
ATP2A3, CISD1, TOP2A, NUP133, GGA1, ARHGAP15, DIMT1, MRPL19, ATP5MG, HFE, GINS1, ARL4A, FASTKD2, ABCE1, MYO1F, EIF3G, NAV2, HLA-DRA, ARF1, HOXD10, UBE3C, NRAS, DST, LPGAT1
